Set: CPC019 HCC515 6H-BRD-K85818861-10.0
Species: Homo sapiens
Database: Enrichr library LINCS L1000 Chem Pert
Set type: genes differentially expressed after treatment with a drug or compound
Resource: https://clue.io/

Up-regulated or higher (62):
- ACO2 (aconitase 2)
- AFF1 (ALF transcription elongation factor 1)
- AHCYL2 (adenosylhomocysteinase like 2)
- AKIRIN2-AS1
- ARID4B (AT-rich interaction domain 4B)
- ATP6V0A1 (ATPase H+ transporting V0 subunit a1)
- CCL17 (C-C motif chemokine ligand 17)
- CCND2 (cyclin D2)
- CDH3 (cadherin 3)
- CFAP68 (cilia and flagella associated protein 68)
- CHAC1 (ChaC glutathione specific gamma-glutamylcyclotransferase 1)
- COL4A3 (collagen type IV alpha 3 chain)
- CYP1A2 (cytochrome P450 family 1 subfamily A member 2)
- CYP2E1 (cytochrome P450 family 2 subfamily E member 1)
- DICER1 (dicer 1, ribonuclease III)
- DKFZP434A062 (uncharacterized LOC26102)
- DNMT1 (DNA methyltransferase 1)
- EXT1 (exostosin glycosyltransferase 1)
- FASTKD5 (FASTK mitochondrial RNA regulator 5)
- FOXM1 (forkhead box M1)
- GCLC (glutamate-cysteine ligase catalytic subunit)
- GFUS (GDP-L-fucose synthase)
- HSPH1 (heat shock protein family H (Hsp110) member 1)
- HTR5A (5-hydroxytryptamine receptor 5A)
- HUNK (hormonally up-regulated Neu-associated kinase)
- HUS1 (HUS1 checkpoint clamp component)
- IFI44L (interferon induced protein 44 like)
- IFT74 (intraflagellar transport 74)
- IGF1R (insulin like growth factor 1 receptor)
- INF2 (inverted formin 2)
- ING1 (inhibitor of growth family member 1)
- INTS9 (integrator complex subunit 9)
- ITGA4 (integrin subunit alpha 4)
- ITIH3 (inter-alpha-trypsin inhibitor heavy chain 3)
- KAT8 (lysine acetyltransferase 8)
- KAZALD1 (Kazal type serine peptidase inhibitor domain 1)
- KCNJ16 (potassium inwardly rectifying channel subfamily J member 16)
- KRT31 (keratin 31)
- LDLRAP1 (low density lipoprotein receptor adaptor protein 1)
- LMO4 (LIM domain only 4)
- MAN2B1 (mannosidase alpha class 2B member 1)
- MLEC (malectin)
- MPZL1 (myelin protein zero like 1)
- MSX1 (msh homeobox 1)
- MTHFD2 (methylenetetrahydrofolate dehydrogenase (NADP+ dependent) 2, methenyltetrahydrofolate cyclohydrolase)
- NCR1 (natural cytotoxicity triggering receptor 1)
- OSBPL7 (oxysterol binding protein like 7)
- P2RY2 (purinergic receptor P2Y2)
- PGAM1 (phosphoglycerate mutase 1)
- PLEKHH3 (pleckstrin homology, MyTH4 and FERM domain containing H3)
- PPP1R14B (protein phosphatase 1 regulatory inhibitor subunit 14B)
- PRPF18 (pre-mRNA processing factor 18)
- PRR14 (proline rich 14)
- PWP1 (PWP1 homolog, endonuclein)
- RELB (RELB proto-oncogene, NF-kB subunit)
- SFRP1 (secreted frizzled related protein 1)
- TANC2 (tetratricopeptide repeat, ankyrin repeat and coiled-coil containing 2)
- TBC1D1 (TBC1 domain family member 1)
- TG (thyroglobulin)
- UBR7 (ubiquitin protein ligase E3 component n-recognin 7)
- XK (X-linked Kx blood group antigen, Kell and VPS13A binding protein)
- ZNF492 (zinc finger protein 492)

Down-regulated or lower (50):
- SLC2A6 (solute carrier family 2 member 6)
- CCL5 (C-C motif chemokine ligand 5)
- ARTN (artemin)
- RAB11FIP2 (RAB11 family interacting protein 2)
- ATXN7L1 (ataxin 7 like 1)
- CEP72 (centrosomal protein 72)
- H2BC21 (H2B clustered histone 21)
- EHMT1 (euchromatic histone lysine methyltransferase 1)
- ADCY2 (adenylate cyclase 2)
- CALM1 (calmodulin 1)
- BABAM2 (BRISC and BRCA1 A complex member 2)
- DNAI2 (dynein axonemal intermediate chain 2)
- BRCA2 (BRCA2 DNA repair associated)
- BNC2 (basonuclin zinc finger protein 2)
- BTBD3 (BTB domain containing 3)
- FAM163A (family with sequence similarity 163 member A)
- ASGR2 (asialoglycoprotein receptor 2)
- CD81 (CD81 molecule)
- DRAP1 (DR1 associated protein 1)
- DSP (desmoplakin)
- ERG (ETS transcription factor ERG)
- PHKG2 (phosphorylase kinase catalytic subunit gamma 2)
- CREB3L1 (cAMP responsive element binding protein 3 like 1)
- CASKIN2 (CASK interacting protein 2)
- CCDC33 (coiled-coil domain containing 33)
- ACO2 (aconitase 2)
- HHEX (hematopoietically expressed homeobox)
- TMEM230 (transmembrane protein 230)
- TMEM109 (transmembrane protein 109)
- ARPC2 (actin related protein 2/3 complex subunit 2)
- NTRK2 (neurotrophic receptor tyrosine kinase 2)
- ANKRD12 (ankyrin repeat domain 12)
- DEPDC5 (DEP domain containing 5, GATOR1 subcomplex subunit)
- APOC4 (apolipoprotein C4)
- PLEKHJ1 (pleckstrin homology domain containing J1)
- ELOC (elongin C)
- ACSBG1 (acyl-CoA synthetase bubblegum family member 1)
- DYNLL1 (dynein light chain LC8-type 1)
- EDDM3B (epididymal protein 3B)
- ELK4 (ETS transcription factor ELK4)
- ATF4 (activating transcription factor 4)
- CLN3 (CLN3 lysosomal/endosomal transmembrane protein, battenin)
- CEP135 (centrosomal protein 135)
- ABCG1 (ATP binding cassette subfamily G member 1)
- NMT1 (N-myristoyltransferase 1)
- SLC35A1 (solute carrier family 35 member A1)
- PPP1R17 (protein phosphatase 1 regulatory subunit 17)
- CPNE6 (copine 6)
- CRB1 (crumbs cell polarity complex component 1)
- ADRA2A (adrenoceptor alpha 2A)
